Set: GSE138863 2 V 1 DISULFIRAM HUMAN
Species: Homo sapiens
Database: Enrichr library RummaGEO DrugPerturbations 2025
Study: GSE138863
Set type: genes differentially expressed after treatment with a drug or compound
Resource: https://rummageo.com/

Up-regulated or higher (1057):
EEF2, DRD2, ULBP2, TXNRD1, PDGFB, ANGPTL4, MYADM, SYAP1, CDKN2A, ARPC1B, MARCHF4, HAND2, HOXB7, DAB2, CHMP1B, MSX1, VPS35, TUT7, RND3, KLF5, RPL34, LATS2, PTGES, PCOLCE, KLF10,
PPP3CA, C1D, CAVIN1, ZKSCAN5, RRAS2, RSRC2, ARRDC2, CNN1, LUZP1, KLHL15, TGIF2-RAB5IF, AXL, TIPARP, PAPPA2, SMIM29, TEAD2, DDIT3, SERPINA7, CCDC9B, UTP25, SEMA3F, SP8, RPL18A, PXDN, AK5,
CD2AP, OTUD7B, WARS1, KCNN4, DUSP12, CYP4F12, CTSB, PAX2, JADE2, PRDM1, RAB5IF, DNAJB1, TNFRSF9, ALX1, ZNF804A, PAQR3, VAT1, FKBP1A, FOSB, PCSK5, MYT1, CHD6, IL33R, DSPP, DPM1,
ARL14EPL, MOGAT2, RC3H1, WHRN, NPC2, AJUBA, ASS1, PFKP, MRPS18C, HAPSTR1, RPL39, HSP90AA1, RPS4Y1, RBP1, CASP4, MYH9, UQCC1, HTR7, DNAJB4, PDCD1, FANK1, ODR4, MAFB, DYNC1LI2, CCT4,
GATA6, HSPH1, DIO2, LMCD1, FHAD1, SMOX, KRT34, POFUT2, DNAJA2, CD200R1, DRC4, COL7A1, CRABP2, IL6R, NAMPT, BMP6, AQP8, SLC7A5, RASGRF2, RYBP, MAP3K7CL, LGMN, TCIRG1, NXT2, MAX,
VCX3A, CNIH1, DNAH11, SETD3, HSPE1, EEF1A2, PARD6B, ADAMTSL1, HSP90AB1, MFAP2, PTPRR, ATP6V1C1, ATP13A3, TFB2M, REXO2, CTSL, UBE2B, COL1A2, EIF3L, RLIM, HSPA14, MMP2, HSPA1A, MKNK2, MRAS,
MPP7, TGFBI, CSF2, IFI30, SERTAD1, P3H2, EFEMP1, HMX3, IL7R, TJP3, MRPL45, KLHL18, KPNA4, DMRTA2, AVIL, ARF4, TSC22D2, RASSF3, ELL2, CACYBP, PTPRH, KIAA1671, EVA1A, SNIP1, CDPF1,
MGST1, FBXL20, TVP23C-CDRT4, COL3A1, ATP1B3, MAGEA2, KLF4, IL4R, SLC3A2, GCNA, ZBTB21, GZF1, EEF1G, RAB34, DHRS3, OGFOD1, MUC13, DNAJB6, NOP56, PITX1, COL21A1, LIMS1, CAP1, FERMT3, TGFB1,
ATOSA, ZNF274, CDA, INA, PADI3, LGALS3, CD274, ANKRD12, PRR20G, LYST, ARID4B, ANKRD1, PALM2AKAP2, RPLP2, UBA6, HOXB3, FSTL1, CHORDC1, PFDN2, ABL2, IFITM2, DLX4, RIPOR1, PDP2, SLC39A9,
H3-3B, KLF9, PRSS55, SPOCD1, KLHL21, BDNF, HTATIP2, IER3, PRX, HSPB1, GULP1, BCL11B, PGK1, CPT1A, TFAP2C, FLT1, EIF2S3, H2BC12, GPX8, PRRX2, PSMF1, TMEM25, NEDD4L, CALM2, ZG16B,
RTN4, OPTN, PURA, LRPPRC, F2RL1, ATP6V1E1, SPTY2D1, ASPHD1, AP5Z1, CPED1, ABHD14B, FHOD1, CHRNA2, NKX6-1, CCNG2, PPIL4, ACTN2, H3C7, ALAS1, MRC1, AZIN1, SUPT4H1, SDC4, NRP1, CPZ,
MSX2, ACCS, ZIC5, TTC12, HHIPL2, ADGRA2, ADGRF4, F11R, OTUD1, CDKN2C, BTK, GATA4, RPS3, ARID3A, HOXC8, RAI2, LOX, EAF1, TAGLN, HOXC4, MED6, CCN2, GBP2, FAM32A, RPL36AL,
EN2, TAX1BP1, NPAS1, ZMAT2, GATA5, IGBP1, TAF1A, CCR7, MICA, NPIPB9, CSRNP1, CHRM4, SMYD3, HBEGF, COQ10B, KRTAP1-5, CARD10, STK17B, CDC37, LRP10, ITGA11, SELPLG, STK35, NOP58, TUBB3,
PCDHGC3, UBC, TNFRSF10A, ONECUT1, BEND4, NXF1, ATP6V1D, ITPR1, JPH2, MT1X, TAGLN2, DDX3Y, STOM, ZNF394, RTN2, DDX56, PAWR, RARS1, HSPA6, FOXL2, ARID3B, CTSS, MFAP4, RSL24D1, ZNF622,
XRN2, SDCBP, SNAPC1, FBLN1, OSER1, EN1, CDK7, AMTN, ARF1, TMED7-TICAM2, GPRC5A, SIRT1, PPY, MFSD12, SDE2, ARPC3, FMR1NB, LRRFIP1, HBP1, HOXB8, CARMIL2, CTSA, ZSWIM4, PRICKLE3, SP6,
VPS37B, KDM6A, ACSL4, SNRPB2, USP53, ZBTB11, CRIM1, FGD6, RBM24, THBD, CNOT1, DAGLB, RPS13, GFM2, SEMA3C, ANXA5, CHMP4B, MCFD2, HIC1, U2AF1, BBOF1, AHNAK, CNN2, DNAJA1, HSPA1B,
ZFYVE21, TNFRSF8, FLCN, EEF1B2, LHX5, ABCA7, JUP, NUMB, CNN3, S100A4, CD163L1, SRP54, IL3RA, AHCYL1, TGIF2LX, NKX3-1, EOGT, DDRGK1, TPM2, SEC24A, RLF, ELL, TWIST2, SLC39A11, FZD8,
LDHA, FOXF1, GSKIP, COL5A2, CCNO, HOXB13, TBC1D20, ATP6V1G1, FOSL1, PGF, HOXB9, COL2A1, IFT46, TLX3, DSE, TEX13C, LGALS1, MAGEC1, HBA1, SRP14, MAFA, ALPK1, MAP3K3, CCM2L, TNFAIP2,
IGFN1, TMEM41B, ARL4D, MBOAT7, STX1A, LARP4B, STX3, ARHGAP45, MYLK, MKX, ZCCHC3, TRPM4, DUSP2, IER5, PAPOLA, SNAP23, YTHDF1, CD300LB, SOAT1, ZNF560, NKX3-2, TSPAN13, ZNG1A, PIEZO1, RPLP1,
SIRT6, STEEP1, PTGES3, PRDX5, EIF3B, DAZL, ANK3, UBE2H, PCF11, DEFB103A, ZNF267, FOS, RPS12, ATG14, PMAIP1, MYL12A, KCNK6, GDF15, FOXF2, RUVBL2, TFPI2, PDPN, TOX4, RASGRP3, RPS19,
SYT14, EPHB4, HOMEZ, AHR, MYOF, RPL19, RASD1, FER1L6, KRTAP2-3, RHEB, PLP2, RAB7A, RPS6KA3, WASHC2A, RNF103, IST1, RPL35A, AHSA1, GADD45A, KDM6B, HOXC10, WNT11, MXD1, LONP1, SEC61G,
KDM7A, SERPINH1, CCDC33, SMAD7, S100A11, LTO1, CHRNA9, COL6A2, CLIC3, HPCAL1, NEK7, UBA1, ALPK2, TLX1, ARC, MAP2K3, ANKRD11, PPP1R15A, MUC5AC, RGPD6, APRT, CLU, ZSWIM6, SEC23A, LOC102724428,
CACNA1H, FGF19, LTBP3, CNST, TFPT, RPSA2, SNX5, PEA15, PTTG1IP, TIMM17A, IGFBP7, PDLIM4, EIF1, LONRF3, GABARAPL2, RPS29, TXN2, FXR1, GCH1, ADCY7, IL15RA, IL31RA, SLC16A3, MMP10, FGF5,
MRPL13, EREG, FOXL1, IGF2BP1, WDR37, SLCO2A1, PLS3, GLS2, PLEKHN1, NFAT5, SNRPB, NABP1, HOXD11, CDKN2AIP, FSTL3, UBR2, S100A13, AKAP17A, AHNAK2, SPATA2, RPS16, CPNE6, PLK5, HOXB5, PLK2,
INPP4B, FAM241A, ZFAND2A, FBRS, FAM117A, ARID5B, NR4A2, ARCN1, SSX1, LHX1, STK4, TNFAIP8L2-SCNM1, DLST, CWC25, PIP5K1A, SLC30A7, MMP12, RBBP5, HBE1, HEXA, S100A14, CPNE7, TIMM23B, HOMER2, TRIM54,
ARPC5, TOR4A, LASP1, ANXA1, NIP7, DACT1, THBS1, KCTD5, CRNKL1, HOXB2, COL18A1, SIM2, CAPZA1, MAPKAPK2, RGS2, RCHY1, GREM1, FAM43A, ACTR3, TNNI3, RHBDF2, GFPT2, TCEAL9, IFI16, YPEL5,
FRAS1, TBC1D8, PHLDB3, NUTF2, PKP3, FOXG1, SUPV3L1, NGDN, MAP1LC3B, BECN1, IL11, DDX24, EIF1AD, GBE1, MOK, SAV1, CAB39, TCP1, FOXQ1, FHL2, SARS1, KRTAP3-2, TPM1, ELF4, PLEKHB2,
RPL9, CDKN1C, CRISPLD2, SERPINE1, PLAUR, VPS26A, TWIST1, CALCA, NPPB, AADAC, DDX5, NLRP1, NAV3, DLX2, TSPAN31, CASP8, PANK2, COL6A3, TMC6, SH2D2A, LHX8, SAP30BP, VASP, COL16A1, FLNB,
GPRC5C, RIOK3, GADD45B, ATP8B1, POLR3F, METTL1, SMURF1, ACTBL2, DHX34, RASSF8, SBDS, MOSPD2, TPT1, TUBA1C, YBX2, KRT18, SEZ6L2, CXCR4, NUDT21, STEAP1, SLFN12, CCL7, STC2, PHLDB1, ADTRP,
IFRD1, RPL4, CHKA, NUDT9, CHMP1A, MGP, RAP1B, AFMID, DDX60L, MYCT1, NAA20, FCF1, COLEC11, DPT, PDRG1, PLIN2, ZRANB2, RPL38, BLZF1, CT45A1, SLC17A8, NAT8, ANKRD42, HOXD10, ABCC1,
DLC1, HERPUD1, KRT16, BAIAP2, TOB1, DCAF13, ZNF217, MAGOHB, EPPK1, CBFB, PTPN1, HSPB3, AQP3, CYP27B1, HMCN1, RRBP1, ASTL, SLC9A5, MXRA8, NUP54, EZR, TMSB4X, HOXC6, YRDC, ACBD3,
ITPA, SH2D5, XBP1, PMM2, ID2, MMADHC, KMT2A, SLFN5, ZFPM1, PSMC6, HSPE1-MOB4, HOXD9, PNPLA4, CMIP, RPS27, FLNC, EVPL, RBCK1, TUFT1, HSPA4, RECQL, CCDC71L, SPANXN5, CEBPB, PTPN12,
ICAM5, TMEM208, TRIM38, CCDC93, ATL1, PLEKHA6, UTP6, PNLDC1, FERMT2, SERTAD3, DKK3, TBX18, HOXC11, ATP6V0D1, HCN2, WBP2, SPHK1, ICAM1, LRIF1, EDN1, NMT2, YME1L1, H2AJ, UBB, NOB1,
AMPD3, SLC39A14, TENT2, SLC16A4, DEDD2, TENT4B, GABPA, GMNN, MORF4L2, TRIM55, ZC3H12A, ETV3L, PLIN3, KRT17, BCL2L2-PABPN1, RNASE7, SCUBE1, C19orf33, MAFK, MEIS2, SMN2, FTH1, CCDC63, TAF13, CKS2,
CGB7, HNRNPC, SRP19, TAC1, MT2A, CSNK2A2, UBE2A, IP6K2, SAMD11, SLC38A7, TLCD2, ARFGAP1, CLTA, PDGFC, PHF8, GDA, LBX2, OAZ1, PITRM1, PTGS2, TPM4, COPA, WT1, MYLIP, TOR1AIP2,
RAB5C, CHGA, ALOXE3, CSRP1, MICAL2, GTF2B, LHX6, DNMT3L, CFI, FBXO32, ZNF778, HCCS, SLC30A1, EID3, GATA2, FMN1, CDK4, FAM107B, GPAT3, ZNF469, FURIN, S100A6, TAF7, DSTN, CD163,
CRCP, CITED2, CYLD, DLX1, VCL, ZNF280A, HIVEP3, CDC73, MAGEA3, MCIDAS, PTHLH, GTPBP4, TSFM, MYO1E, EIF5, MAGEB2, HSPB6, TSPYL2, BCL11A, SOD2, DAD1, SLC38A2, TIRAP, GABRE, RPS27A,
RPS7, ZC3HAV1, RNF19B, TYW3, RTF2, TIMP3, CD55, EFNA5, HOXD13, SQSTM1, GFY, SRSF3, FTL, ETF1, LYPD3, CPEB4, POLR2C, FOXC2, TRMT6, MAP3K21, METRNL, SEC31A, CCNB1IP1, PIGA, SCG5,
HOXB6, CYTIP, ARL14, TMF1, SYPL2, AKR1B1, LPCAT2, PRSS3, HOXC9, FNBP1L, ULBP1, IDH3B, STRIP2, PPP1R13B, SLC12A8, TAF4B, ST13, MNX1, DOCK5, TCF7, BHLHE40, EIF4A3, VASN, ADAM28, ACTN1,
PSMA6, PFKFB3, RIN2, UBE2D3, GRHL1, WWTR1, HOXA11, YTHDC1, CSDC2, COX4I1, FOXA2, BAG3, SYF2, TPD52L2, TRIP6, ERBIN, EIF3H, CGB8, MYL9, GLMN, ARIH1, SNAI1, CXCL8, RPS21, KLHL24,
HSPA9, NOM1, MAFF, MAGEA1, ACSL5, TGM2, MVP, PLA2G15, ADAMTS18, EMP1, SLC2A3, NAP1L5, PCK1, PALMD, NAPSA, RGS9BP, EEF1AKMT3, ARHGAP29, HGD, PRNP, TBX20, ADM, H3-7, SH3RF2, OSTF1,
ZFP36, MRPL18, MICB, DKK1, RPS5, NCF2, LIPG, IGF2R, SLU7, GPNMB, SLTM, C1orf52, RPS6, BFSP1, DNAJC7, TOP1, ANXA2, CPAMD8, RRN3, OS9, B4GALT1, HOXC13, TRIB3, CARD11, TANK,
ITGBL1, YKT6, SESN2, SBK3, TVP23B, GRN, CLCF1

Down-regulated or lower (1152):
GTF3A, PLD5, LYNX1, DPP10, SUGP2, KBTBD11, FAM168A, TMEM245, ATP6V0E2, LRRC58, GATM, CEP57L1, SH3D19, CACNG7, KCND3, MCRIP1, SLC25A23, FANCG, CRMP1, NHLRC2, PIGS, CAPN5, PBX3, ATCAY, TMEM108,
CREBZF, ADGRL3, CNTFR, PMP2, DHCR7, FRMD5, GABRB3, BARD1, TCF12, FIG4, LEPROT, ADD2, CA10, SEMA5B, FXYD6-FXYD2, TIMP4, FANCD2, TMEM255A, CHPF, ARHGEF11, GNAZ, NFIB, SCD, SOX5, KIF5C,
FLOT2, H2AZ2, AFF2, CMBL, POU3F2, ELAVL1, SORT1, RAB3B, VLDLR, GPR139, EXOSC10, CFAP300, TMEM54, MVB12B, CDK1, RND2, MTSS1, OGFRL1, SENP7, MGAT4A, WASF3, MYO7B, ATPAF1, ZNF197, GPR12,
STMN4, EMB, ITGB8, LSM2, PPM1L, KIAA1143, TRIM58, RCAN2, FBXL3, FAM114A2, SLC1A4, FBLN2, NDFIP2, LMNB1, AAAS, ZNF219, PLPP3, PHACTR3, AP3M1, GOLGA1, PXYLP1, APLP2, TSHZ3, WSCD1, SCARB2,
ADGRB2, SMAD5, PRKAA2, GABBR1, SCARA3, HP1BP3, MAGEH1, AIF1L, INKA2, LRP3, EXTL3, PCDHB10, SCAMP5, PJA2, ADGRA1, POMGNT1, NCAPH, FOXM1, PDZD4, LAPTM4B, DLGAP1, NOVA1, EMC10, AKT2, GPSM2,
MTMR1, DSG2, MAB21L2, PRSS12, ERGIC1, CDC7, ZNF853, SPSB4, PLEKHG1, AUTS2, TP53TG3F, PABPC1L2B, PTCD3, SSR1, MOCS2, MAD2L1, SCHIP1, PALLD, SLC27A3, QKI, NSD2, SESN3, ADD1, ASIC1, RAP2A,
GOLM1, COQ8B, LSM4, CHAMP1, PANK4, ANKS6, HAPLN3, DCLRE1A, MACROH2A1, PLAC9, ZNF687, MRS2, FAM131B, TMEM178B, UGT8, RADX, BLMH, PREX1, LYRM2, PAICS, MEIS3, NEXMIF, UST, TMEM229A, MAGEL2,
NMU, GTSE1, NXPH2, ATP8A2, RAB10, ALG11, KIAA0408, DNAAF3, MUSK, DLL3, CD302, FMN2, NLGN3, WNK3, STXBP6, CNTN1, GARRE1, DSC3, ADGRB1, SELENON, R3HCC1, ATXN10, ALDH9A1, RACGAP1, CNTN6,
NOS1AP, KIF15, KIAA0319L, DGCR2, ADCY1, SPATA6, ENDOD1, MDFI, PIGM, PGAP1, TSPAN12, USP46, ENTREP2, SGPL1, TMEM185A, LSAMP, PODXL2, PIANP, COASY, GPAT4, SFRP2, FZD6, ZNF608, CHST6, BMP7,
ZBED11, ABCA2, SMPDL3A, SH3GLB1, NDUFV2, GRIK3, SPC25, TRIM2, ARL3, KIAA1958, NUP210, ARHGEF4, CTNNBIP1, SLC37A4, ZNF445, TM9SF3, DNAJB2, MRPS18A, HMG20A, ANKRD20A1, RHBDL3, MAB21L1, ADCYAP1R1, CAMK2D, KDM3B,
SLC48A1, FBXO21, B4GAT1, TCTN3, PBK, FAM20B, ARVCF, ITM2C, ETAA1, TSPAN5, OLIG2, COL9A3, CDKN1B, ELMO1, CLASP2, DOK6, RGS6, PRR36, EFS, SEMA6A, PKIA, CLCN3, CRISPLD1, GRIK4, RAB15,
C2CD5, OSR1, OBI1, PCDH17, LRRC55, CDH4, AMZ2, MAP3K12, LHFPL3, POFUT1, ZNF320, ADGRG1, ARHGEF10L, DOK1, LRPAP1, CC2D2A, DTNB, PAG1, DDX20, SLC19A1, KIFBP, SFRP4, CXXC4, ANKRD44, APH1B,
ZFP3, ZNF311, CTNND2, GNPDA2, FIP1L1, GLCCI1, PRKCZ, PLXNB1, ABI2, MAPK8IP3, TCEAL2, ARK2C, POU3F3, SYCP2, SLC44A2, COG6, CDHR1, VANGL2, OPCML, TMEM165, ZNF558, ZNF354C, TLE2, FAM222B, UXT,
NPAS2, VPS52, OSTM1, PTPRJ, SLC35B2, HEY2, GLO1, SLC41A2, C1orf21, SLC22A17, MEGF8, SKA2, ENPP5, UBE2J1, AQP7B, RGS7BP, ARB2A, ZHX2, TXNDC15, ALG9, SMIM10L1, DIPK1B, LRRC4, DNAJC18, BRSK1,
SMARCE1, VSTM2B, BEND5, RAB3IP, XPNPEP1, CUEDC1, LDOC1, ABHD13, SLC27A1, PPP2R2C, YWHAE, EXT2, GPC3, THRA, FAT1, CDH19, C3orf70, OTX2, TMEM170B, SOX6, STK32A, FAM169A, HUNK, RMND5B, KAZN,
TRIM24, FUT9, THYN1, MFAP3, CTHRC1, CYP2U1, ZDHHC15, TSPAN3, PGM1, NCK2, SARM1, ZNF362, PLXNB3, ACP2, CLIP2, MEA1, DCHS1, SNX17, ENPP4, SREBF2, CYP2J2, ACKR3, STX17, PIGU, LYPD1,
NLGN2, MSI1, KLRC4-KLRK1, ALDH5A1, CADM4, PSRC1, COX20, TMEM128, FAIM2, OR2W3, LCMT1, PRXL2A, HS6ST2, GLT1D1, CAND2, MLEC, IGSF3, PIP4K2B, MAPRE2, LPCAT1, SMIM18, MOGAT3, PCDHGA9, ABAT, CDK2AP1,
SLC10A4, ITM2A, ARFGEF3, CTBP1, TSPAN14, MAN2B2, SLC35A5, GLT8D1, CORIN, DOCK10, SSBP2, GNB4, MARCKS, TACC2, SOX21, CYB5R5, ASCL1, PLA2G12A, MAGED4, EYA2, SLC35A4, TNS1, TSPAN11, RFXAP, OCIAD1,
LRRN3, COMMD2, NEURL1B, TMEM200C, C1orf115, PCYOX1, MOCS1, RAB14, SATB1, GAREM2, LZTS1, APPBP2, TOX3, SOD3, TMEM106C, SULF2, PTGFR, DCAF12L2, ZBTB12, STK26, APBB1, MAP2K6, NUDT3, TMEM121, MOXD1,
CA12, GABRA2, PARK7, C1R, IFFO1, HS2ST1, FAM217B, TIMM8B, TTC28, TCEA1, SORCS1, PBX2, HIP1R, NPY5R, EPHB3, STIM2, LRRK2, RNF19A, SARAF, RAB38, STX12, ADCY6, TMEM229B, NT5E, SEMA6B,
ID4, SNCAIP, XPA, CADM3, REEP2, BLTP2, RWDD1, SLC35F1, GAL3ST3, TCEA2, ZFPM2, TRIM9, KLHDC3, TRIB2, FZD10, TMBIM4, GLP1R, ZNF83, SHISA4, DPYSL2, IGLON5, SMARCC2, TBC1D1, TTC3, CHST3,
SNX14, ZSWIM5, JAKMIP2, INTS10, PHLPP1, PABPC1L2A, HAUS3, ZIC1, KDM1B, SCFD2, EGFLAM, PYCARD, NRXN2, PLCE1, RAP1A, PPIL1, RNF150, IGSF8, KIF1A, GM2A, CEP135, CDK14, JAM2, SPESP1, PHF12,
TTBK1, ASAH1, PTPRS, FRRS1L, PCDHB4, UNC13B, SLC29A4, ANAPC11, SLC8A3, PDIK1L, CEP63, TLE5, MAN1C1, HIRIP3, ZIC3, NRN1, LINGO1, SERP2, GPC2, FZD9, SEPTIN3, PIEZO2, FANCI, AGTPBP1, LIPE,
PAPSS2, TCEAL7, IGFBP4, MBOAT2, THBS4, NOMO2, SLC7A3, DDR1, DCLK2, KDR, MTMR9, ZNF664, PTOV1, TOP2A, KLF12, CHST11, NPNT, GPR153, RHBDF1, CKAP5, SETBP1, KLHL42, PSD3, MYEF2, MANEA,
RHOJ, CEND1, CDO1, GSTM4, ATRNL1, GPC5, PNMA6A, FLOT1, TCF7L2, CHL1, EI24, FBN3, TAPT1, FAM193A, RNF141, KLHL14, TRAF4, KCTD20, ZDHHC21, NBEA, MAP3K1, CALM3, IQGAP2, SOX1, LDLRAD3,
STRADB, ZMYM2, COBL, CLPTM1, INAVA, TTC21B, AGGF1, SOBP, RTKN2, JPH4, ACAN, ARPP19, COL20A1, THY1, KCNA6, LSM10, ANGPTL2, SRR, RASSF2, PNMA8A, SMIM19, TUBA1B, TMEM169, CKAP2, LRFN3,
RBPJ, CRAT, KCNA3, NEO1, ETV5, ACADL, FBLN7, RMDN1, TM7SF3, COL5A3, NTM, SFXN1, HES6, CYP4V2, XPO7, MAGEF1, CLCC1, MMP1, GMNN, LRRN1, B3GLCT, SRP72, GNAL, SQLE, TRIL,
B3GAT1, ZFAND3, ATRAID, CPT1C, CACNG8, SPON1, NDFIP1, POU3F4, OSBPL10, TNKS2, GPM6A, ZNF22, KIF4A, RBSN, PEG3, ADGRV1, TMEM198, ARNT2, ANXA6, SPRY1, FDFT1, ZDHHC2, ATF6, CHRDL1, FAM162B,
RRAGD, TMEM175, APBA1, HDHD2, DBI, LHFPL6, MARK1, UBAC2, CDYL, CBR4, TMCC1, HAPLN4, NLK, STK33, DNAJC15, FOXB1, AASDH, TLCD5, RAB6D, TUBA1A, PJA1, EPB41L2, GRIA4, FMNL3, NPAS3,
BARHL2, POMGNT2, NR2E1, RGS12, CSGALNACT1, LEPROTL1, CD99L2, WFS1, SGCB, TP53I11, LAMP5, PCDHB11, GRIA2, ADAM9, TMEM248, IPO8, SOX2, CARMIL1, TLCD3A, FBXO25, PSIP1, RTL6, TYRO3, ESCO2, GPC1,
ANO5, FGD5, GPRASP1, GPC4, EIF4EBP2, AKAP7, E2F5, PARP8, SLC35E2B, GRID1, SLC6A4, C1D, SCRG1, RSRC1, SPRY2, HINT3, SMOX, PNMA2, RIC3, SPOCK2, RTN4RL2, SEPTIN2, SHC3, ORC3, SLITRK5,
NES, SCRN3, CLCN4, GAB2, CERS4, VDAC3, RPRD1A, RNF128, PPP1R14C, DNMT3A, ST8SIA5, MYH7, TMEM94, TMSB15B, ZNF347, VPS26B, LGALSL, ADAM22, CNIH2, EFNB1, SLC4A3, LMO4, PCDHA6, UNK, TBC1D14,
INPP5F, LARGE1, NTRK3, USP3, GPX7, FDPS, MMP24OS, MEGF9, MAPRE3, PCDHB14, CASKIN1, UGP2, TDRD6, C6orf118, NR2F1, TMEM168, EFCAB14, RTKN, UBTD2, RIMS3, HAS2, DHCR24, BACE1, ITGA7, PALD1,
NCAPG, MAN2A2, KLHL9, DAB2IP, TMEM47, HMSD, CLSTN1, SHOX2, KCNJ9, BAALC, ZNF595, FADS2, NIF3L1, ARHGAP33, MMP16, FAM222A, CADPS2, TRIM37, PHLDA1, KLHL13, ITM2B, ZNF518B, INPPL1, C1orf226, PPP2R1A,
UNC5C, PHTF1, NTN1, PTPRG, ADAM23, CELSR2, STAU2, METRN, KIF21B, TNR, SBK1, SNX10, DGKI, MPP2, BCAN, NHLRC3, PPP1R9A, SMAP1, GPR155, RNF13, CBX5, IGSF21, TSPAN7, FIBIN, SYT6,
PLEKHB1, DACT3, CAND1, IQSEC1, ELAPOR2, ATP8A1, TMEM8B, ARLN, ZNF334, SPOCK3, RNF130, F8A1, KIF11, SLC44A5, CYFIP2, PLCL2, P2RX7, PLEKHA2, KLF3, GPRC5B, ABHD10, TIMELESS, BRME1, PCDHB15, GDI1,
SRGAP2, KBTBD6, TRIM67, GJA1, METTL9, CNKSR3, RHBDD1, ZYG11B, ARAP2, ILDR2, HMX1, LRRC8B, PHYHIPL, CUEDC2, SPRED1, TMOD2, UBXN2B, MSMO1, SV2C, ZNF428, ZMYM4, MMP15, PCDHGA5, PLD3, REEP3,
CTXN1, QDPR, SLAIN1, RTN3, SV2A, SLC49A4, LRATD1, NOA1, ZNF618, LDAH, B4GALNT4, C5orf15, VWA5A, FYN, ANKRD6, TUBB4A, SCN3A, MGMT, MTCL2, SHC2, GPR161, RRM1, LRRN2, PARM1, PLLP,
CYP27A1, DLK1, KPNA3, POGLUT1, CNPY3, ATP6AP1, FAM184A, UBQLN4, XKR8, DCUN1D4, HMGB1, CFAP97, ESD, PRRC2B, PTGR3, DYRK4, NFIA, PGM2, TAF9B, A2M, AGAP1, ZNF25, HAUS6, LOXL3, MAP4K4,
PCDHB2, GRIK5, HAUS1, DOCK3, CIAO1, ASTN1, RNF175, MYO18A, PCDH1, AREG, TUB, ENHO, ATP1B2, VMA21, ZNF660, AMER2, PROS1, PCSK1N, SVIP, CCDC149, ERAP2, LRCH2, HSD17B4, CTXND1, PLA2G7,
ELMOD2, EXOC1, SC5D, VSTM4, SEMA5A, SORBS3, KHDRBS2, GALNT2, KSR1, BACE2, DPY19L2, AMPH, NETO1, SNAPC3, CHST14, ZEB1, BAMBI, PCDHGB3, SYT12, SLC30A9, RAP1GAP, ARHGEF7, FRMPD3, IDH3G, DPP6,
VARS2, UNC119B, LPAR1, FAM89A, UBL4A, DGAT1, ZNF260, FGFBP3, EPN2, RALGPS2, RPE65, CDC50A, GRM3, ATP2B1, RORA, TMEM203, SFRP1, RB1, GDF11, TENM4, PDE10A, COMMD3-BMI1, KCNJ8, NCOA1, CYP4X1,
RNF180, RAB39B, NACAD, ASPNAT, TAGLN3, LNX1, HMGN2, PRKCB, DDAH1, IL6ST, PFN2, ERI3, DPY19L3, LRRC4B, FN3KRP, ZDHHC22, DHRS13, PCDHGA2, ARHGEF9, CPPED1, OBSL1, CACNG4, TBXT, CYP51A1, CCDC167,
GPR162, SNRNP200, RCN1, MFAP3L, TRPC3, PCDHAC2, PDIA6, MAML2, RAD51C, DAG1, SRGAP2C, SLC4A8, SLC35B4, CAMK2N1, SLC44A1, PROM1, MANSC1, EXTL2, ZNF605, GINS2, ZNF681, GOLM2, PDE9A, MAP7D2, PALM,
CELF2, TCF19, SDC3, CTSF, STEAP1B, VBP1, CLOCK, PPP1CC, HSPA13, HENMT1, C1QTNF4, TSPAN18, MMAB, ZNF704, SEPTIN8, RAPGEF5, SLC1A3, ADGRL1, COX8A, APBB2, ZCCHC24, UBE2E2, PLPPR5, SLITRK4, CORO2B,
BMP8B, GPD1L, BCL2, PPM1E, EFNB3, NLGN4X, SIPA1L1, CENPVL3, MTFR1L, NNAT, POLR2B, VWA8, VEZF1, TSHZ1, SALL3, PRMT6, CIB2, APH1A, FAABTP, CDC16, CORO7-PAM16, MYO6, ENSA, FKTN, MVK,
SLC26A2, PPP2R3B
